Organism: Homo sapiens
Source: Enrichr library LINCS L1000 Chem Pert
Set type: genes differentially expressed after treatment with a drug or compound
Resource: https://clue.io/

Up-regulated or higher (21):
ADH5 APOE ARHGAP25 ARHGAP33 ASGR2 ASMT ATP2B1 BCL7A BEND5 C5 CASP10 DDIT4 GNB1L HBB IFNGR1 MVB12B NOS3 NPAS2 TACC2 TAF6 ZNF821

Down-regulated or lower (33):
BCAT2, NR2E3, AGRN, PVALB, SEC63, NTRK2, KIF22, ARMH3, IL6ST, ZWINT, PVR, XBP1, NAXD, ZSCAN5A, DPY19L2P2, LHX2, PROM1, CD58, COPS8, DYNLT3, ABI2, CBX8, ZXDC, ZXDB, ZWILCH,
COPZ2, ATP5MJ, FUBP1, HESX1, DNPH1, ZSWIM1, KNOP1, BTF3P11

Gene list: CPC006 A549 6H-BRD-K28100108-15.7
